Organism: Homo sapiens
Source: Enrichr library LINCS L1000 Chem Pert
Set type: genes differentially expressed after treatment with a drug or compound
Resource: https://clue.io/

Up-regulated or higher (56):
- ABL1 (ABL proto-oncogene 1, non-receptor tyrosine kinase)
- ACVR1 (activin A receptor type 1)
- ADCY2 (adenylate cyclase 2)
- ADH5 (alcohol dehydrogenase 5 (class III), chi polypeptide)
- AKT1 (AKT serine/threonine kinase 1)
- AOX1 (aldehyde oxidase 1)
- APOE (apolipoprotein E)
- ARHGAP28 (Rho GTPase activating protein 28)
- ARHGAP32 (Rho GTPase activating protein 32)
- ATN1 (atrophin 1)
- B9D2 (B9 domain containing 2)
- C6orf47 (chromosome 6 open reading frame 47)
- CA12 (carbonic anhydrase 12)
- CACYBP (calcyclin binding protein)
- CBFA2T2 (CBFA2/RUNX1 partner transcriptional co-repressor 2)
- CBLL1 (Cbl proto-oncogene like 1)
- CCDC92 (coiled-coil domain containing 92)
- CCNA2 (cyclin A2)
- CDC14A (cell division cycle 14A)
- CDHR1 (cadherin related family member 1)
- CDK2 (cyclin dependent kinase 2)
- CDKN2D (cyclin dependent kinase inhibitor 2D)
- CEP72 (centrosomal protein 72)
- CFAP45 (cilia and flagella associated protein 45)
- CHRDL1 (chordin like 1)
- CREB1 (cAMP responsive element binding protein 1)
- CRISP1 (cysteine rich secretory protein 1)
- DLGAP1 (DLG associated protein 1)
- DNAJC6 (DnaJ heat shock protein family (Hsp40) member C6)
- DNAJC9 (DnaJ heat shock protein family (Hsp40) member C9)
- DSG2 (desmoglein 2)
- EIF3M (eukaryotic translation initiation factor 3 subunit M)
- EIF5A (eukaryotic translation initiation factor 5A)
- EP400 (E1A binding protein p400)
- ERLIN1 (ER lipid raft associated 1)
- GAR1 (GAR1 ribonucleoprotein)
- GHR (growth hormone receptor)
- GNAT1 (G protein subunit alpha transducin 1)
- GNB5 (G protein subunit beta 5)
- GRN (granulin precursor)
- HBB (hemoglobin subunit beta)
- KAT7 (lysine acetyltransferase 7)
- KHDRBS3 (KH RNA binding domain containing, signal transduction associated 3)
- MELK (maternal embryonic leucine zipper kinase)
- MNAT1 (MNAT1 component of CDK activating kinase)
- MOG (myelin oligodendrocyte glycoprotein)
- MSH6 (mutS homolog 6)
- NAXD (NAD(P)HX dehydratase)
- NOTCH1 (notch receptor 1)
- P2RY13 (purinergic receptor P2Y13)
- PRY (PTPN13 like Y-linked)
- PTGDR (prostaglandin D2 receptor)
- SMARCA4 (SWI/SNF related BAF chromatin remodeling complex subunit ATPase 4)
- SORBS3 (sorbin and SH3 domain containing 3)
- SYNGR3 (synaptogyrin 3)
- XBP1 (X-box binding protein 1)

Down-regulated or lower (26):
GUCY1A2 ATP2B2 PPP1R14B PLSCR2 GABRG2 ADGRE3 CNOT4 ANO10 CEND1 SNAPC3 FGFR3 PTPRC MROH9 SLC29A1 LDB3 OXCT1 CDC16 PRPF18 ADAM17 ODR4 MYO1F DKK3 PLXNA1 C6orf62 KDELR2
P4HA2

Set: CPC001 VCAP 24H-lylamine hydrochloride-10.0
